# triptolide GSE28662 mcf7:287

Organism: Homo sapiens
Source: Enrichr library MCF7 Perturbations from GEO
Set type: genes differentially expressed in MCF7 cells after a perturbation
Resource: http://www.ncbi.nlm.nih.gov/geo/

Up-regulated or higher (151):
CLEC3B, SP3P, C3AR1, CTSW, CCNI, SLC25A3, CAVIN3, CCN2, ENPP3, KCNQ4, LY6G6D, H2AC18, CCDC106, MELTF, C11orf71, PRR4, TACR2, LINC00342, RPL21P68, APBB1IP, UBA1, PALMD, ZNF81, SMARCD3, PCDHGA10,
RPS11, CCAR2, TNNT2, TNP1, CSN2, CES1, TRPC7, RPS6P13, CD53, PDE7B, LAMA3, EIF3H, FLJ21369, DDX60, EVPL, CCDC102B, NODAL, HDGF, IGLV4-3, EMILIN2, ACYP2, DLX6, SMR3A, SLC10A1, PHACTR4,
LECT2, EAF2, ATXN2, PRO2964, KMT2D, CBARP, ALPP, DGCR5, TNNT3, DSPP, COX6A2, DCC, RPN2, ZNF415, NUDT11, CA4, MYH4, CLEC10A, SPX, PDE6C, CDY2B, SLIRP, MYEF2, PRB3, PCNAP3,
RPL27A, FEZF2, PTPN14, SH2D3C, MTMR14, SEZ6L, KRT81, SRP14, STUM, C21orf91, BFSP2, SERPINB8, CDK3, PRRX2, AKAP10, RARS2, RLN2, KANSL3, AOC3, CSDE1, CDK2AP1, BEND5, SLC9A3, EBF2, LILRB4,
CCDC40, FGF8, CST6, TAGLN, ZNF682, STAP1, STK3, LEP, JCHAIN, CRYGA, SOX21, GALNT8, ATXN3L, GDF10, BMPR1B, GABRA5, IRF2BP1, TMLHE, AKR1C3, SMNP, KRT8P17, APOB, RBMY1B, CSN3, KLF13,
PDCD4-AS1, KCNJ9, MMP8, ATP5F1B, PRH2, MITF, TSPAN2, AOC1, NRAP, ONECUT1, HOXB8, BPY2C, TSPY6P, PF4, ANXA3, KCNJ13, LRRC17, KLK5, SSX5, MAP4K2, MYLK, RPL38, IFNA1, DUSP21, STAG3L1,
TEF

Down-regulated or lower (449):
E2F8, DCUN1D1, ELF1, USP46, KBTBD2, RBM15, TBCC, ID2, TOB1, NAT1, ZBTB10, BAG5, SCYL3, ACKR3, TIPARP, PPID, FKBPL, IER5, TAF1D, NCBP3, TENT2, SIDT2, TPTE, CDKN1A, STAM,
HSPA1B, MFAP1, TBC1D15, ADO, DLEU1, ICE1, LOC730390, IRS1, ORC6, RDH14, NDUFAF1, LBR, BMI1, BTG1, CYREN, ARL4A, ARHGAP5, TSKU, ZCCHC2, SLTM, ARHGAP29, SCAF8, PRPF38B, CROCCP2, NFIL3,
EIF1B, FADD, HOXA7, ZNF189, AGL, FOS, POLR1C, BAG2, THUMPD1, C1orf174, MYNN, MACIR, OXR1, ADSS2, NACA4P, STT3A, ZNF263, ZNF267, CNNM3, TMEM41B, SAXO6, TMEM186, KHDC4, TMA16, FBXO38,
RNF138, TRIM13, CEBPB, LCMT2, ELF2, MTERF1, KIF18B, RGPD8, RMI1, SETD1B, GUSBP1, ZNF146, TRIB3, MRM3, CARD8, PLEKHJ1, NCK1, BICD2, DCP2, TGIF1, ADNP2, ZCCHC8, CSTF1, ZKSCAN4, CTDSP2,
METTL17, HERPUD1, SETD5, DBF4, HILPDA, ZNF200, MIR22HG, ALKBH1, TMEM38B, DUSP11, TLK2, NOC3L, ZNF468, RBM23, TMEM106B, KLF11, ABRAXAS2, TRAPPC6A, BET1, NSUN3, ZNF24, PEX2, FBXO46, MBD5, MRPL34,
ZFC3H1, ALG6, FNBP4, E2F3, RAPGEF6, ZNF623, GEMIN6, TRIM52, CBLL1, MSL2, VPS37C, AREL1, C10orf88, EFNA1, AASDHPPT, ZNF217, HMGCR, S100PBP, CYP1A1, TM2D3, TRIM36, GATA3, ZNF239, VCPKMT, CHST15,
SNX5, GGNBP2, COIL, UTP14C, RIPK4, CENPC, AK4, IFRD1, CEP76, ASB13, PRPF39, AMD1, IP6K1, SAYSD1, RPP14, ACAT1, RSBN1, ZIC1, CDK17, RPL17P36, AGO2, SLC38A2, GIN1, UCK2, HAUS3,
NXT1, TIMM22, PLEKHF2, FBXO5, ATG101, ILF2, ID1, LOC730324, MIS12, ZBTB5, ELF3, RYBP, YWHAH, PIK3C2B, KAT7, AP1S2, FRAT2, IQCB1, BAMBI, ZFAND1, ANKRD46, TIGAR, HARS2, NFKBIA, MANEA,
POLG2, CLK4, MAGEH1, ZBTB24, HJURP, ZNF26, SIAH2, MED7, ZNF322P1, MARCHF5, SERTAD2, KRCC1, DUSP2, TGS1, RIOK2, SPEN, DTWD1, MSL1, QTRT2, GOLGA5, ATF1, DCLRE1B, CNOT6, LOC728844, PDS5B,
EIF2AK3, THAP10, HSPA13, IMP3, PTBP2, EIF4ENIF1, IRS2, TMCO6, GPALPP1, CDK8, ADNP, EBLN2, UBE3C, LEMD3, OARD1, URB2, PPM1D, TUT7, ZBTB11, CCP110, IP6K2, MRFAP1L1, NOTCH2NLA, PEX11B, PRDM4,
FOXA1, NUP153, CLP1, AMOTL2, TAF15, CENPA, FAM131A, ID2B, SLC35A1, SLC19A2, MEX3C, B3GNT1, TMEM33, DENND2D, BCL10, UGCG, CDR2, EIF4A2, SNX24, CCNL1, RBM4, CASP8AP2, CHSY1, PLK2, ZNF137P,
PALB2, ZNF764, TTK, FBXO28, E2F6, UBFD1, LRRC1, SEC24B, TUBD1, TBK1, FNBP1L, CFDP1, KLF10, NMD3, MOAP1, RNF103, PTCD3, COA7, DDIT4, IER3, HMGXB4, RNF34, FAM53C, DKK1, ERI2,
FASTKD3, DENND4B, MAGOH, ARF5, PPP1R8, INSIG1, TASP1, FAM13B, RPP38, ATXN7L3B, APH1A, SMNDC1, TAF5, INTS6, ZNF107, TYW2, CCNE2, GIT1, OBI1, RRS1, OSR2, CDKN1B, C6orf120, SRSF7, BTN2A1,
NUP43, ING3, DNAJB1, DUSP12, PNRC2, GABPB1-IT1, REV1, HNRNPA1, PRP4K, NUP155, TMEM208, ZNF184, SYF2, TSPYL4, MYC, BRD2, LMAN2L, KLHL2, MRM2, HPS5, BCL6, KMT5B, ATAD2B, TXNIP, DOLPP1,
KIAA0485, RSRC2, STIL, ARID4B, CPOX, ID3, TAOK1, SLC30A1, PRKRIP1, HDAC3, TTF1, HOXC6, RNF113A, INHBB, KDM3A, KIN, RNF139, DYRK2, MED23, TRIM27, SIAH1, PCGF1, ZNF281, VEZF1, SEMA4C,
PPAT, THAP11, YRDC, IER2, WEE1, YTHDF3, CSTF2T, BIRC2, RHOB, FBXW12, SP3, LIN7C, MED17, ZNF408, SACM1L, RBM22, TOGARAM1, TTC4, TRIM32, MTO1, PANK2, TUFT1, DNA2, RABGGTB, DNAJC7,
DNAJB9, SIRT1, TENT4A, SMG8, SLC25A38, COG2, NET1, CCNG2, CDC7, HIVEP1, ZNHIT6, SERTAD3, POLD3, CDCA4, TBCCD1, IRX5, VANGL1, RIOX1, TSC22D1, ACTR6, CYP1B1, OXSM, HES1, MAD2L1BP, CAAP1,
KANSL2, AEN, PAXIP1, MCM10, GATAD2A, CDC6, ZBED5, YTHDF2, ORC2, MTMR9, NUP58, PER2, ZZZ3, DPF2, TRIB1, TOR3A, FBXL14, ATP5MC1, SLC35E2A, RND3, ZFAND5, INTS5, MCL1, WFS1

Study: GSE28662
